# Tetracycline (hydrochloride)_SNU-1

Organism: Homo sapiens
Source: Harmonizome dataset Tahoe Therapeutics Tahoe 100M Perturbation Atlas
Set type: drug perturbation
Association: gene-drug perturbation associations by differential expression of gene following drug perturbation
Measurement: gene expression by RNA-seq

Tetracycline (hydrochloride) perturbation in SNU-1 cell line (Tahoe Therapeutics)

Increased expression (100):
- PDE4D (phosphodiesterase 4D)
- VCL (vinculin)
- NFAT5 (nuclear factor of activated T cells 5)
- PDE4B (phosphodiesterase 4B)
- PDGFC (platelet derived growth factor C)
- EGFR (epidermal growth factor receptor)
- IMMP2L (inner mitochondrial membrane peptidase subunit 2)
- TJP1 (tight junction protein 1)
- PYGB (glycogen phosphorylase B)
- ZNF608 (zinc finger protein 608)
- SOX6 (SRY-box transcription factor 6)
- PRELID2 (PRELI domain containing 2)
- B3GALT1 (beta-1,3-galactosyltransferase 1)
- HDAC9 (histone deacetylase 9)
- RBMS3 (RNA binding motif single stranded interacting protein 3)
- STAT1 (signal transducer and activator of transcription 1)
- RPS2 (ribosomal protein S2)
- ADAM10 (ADAM metallopeptidase domain 10)
- AGAP1 (ArfGAP with GTPase domain, ankyrin repeat and PH domain 1)
- NPAS2 (neuronal PAS domain protein 2)
- NBEA (neurobeachin)
- DUSP4 (dual specificity phosphatase 4)
- LPP (LIM domain containing preferred translocation partner in lipoma)
- PKM (pyruvate kinase M1/2)
- SPTBN1 (spectrin beta, non-erythrocytic 1)
- GBE1 (1,4-alpha-glucan branching enzyme 1)
- FLNB (filamin B)
- SMYD3 (SET and MYND domain containing 3)
- GLI3 (GLI family zinc finger 3)
- TXNRD1 (thioredoxin reductase 1)
- RPS12 (ribosomal protein S12)
- RPS3 (ribosomal protein S3)
- ENO1 (enolase 1)
- TGFBR3 (transforming growth factor beta receptor 3)
- VPS13B (vacuolar protein sorting 13 homolog B)
- SPATS2L (spermatogenesis associated serine rich 2 like)
- PPM1L (protein phosphatase, Mg2+/Mn2+ dependent 1L)
- RPL37A (ribosomal protein L37a)
- OGT (O-linked N-acetylglucosamine (GlcNAc) transferase)
- MACROD2 (mono-ADP ribosylhydrolase 2)
- DPYD (dihydropyrimidine dehydrogenase)
- SPTAN1 (spectrin alpha, non-erythrocytic 1)
- CDC42BPA (CDC42 binding protein kinase alpha)
- VPS13A (vacuolar protein sorting 13 homolog A)
- TBC1D22A (TBC1 domain family member 22A)
- ZBTB20 (zinc finger and BTB domain containing 20)
- PHF3 (PHD finger protein 3)
- CLTC (clathrin heavy chain)
- PAFAH1B1 (platelet activating factor acetylhydrolase 1b regulatory subunit 1)
- ANXA3 (annexin A3)
- LDHA (lactate dehydrogenase A)
- EXOC4 (exocyst complex component 4)
- SFPQ (splicing factor proline and glutamine rich)
- APP (amyloid beta precursor protein)
- FHAD1 (forkhead associated phosphopeptide binding domain 1)
- EEF2 (eukaryotic translation elongation factor 2)
- EFNA5 (ephrin A5)
- IBTK (inhibitor of Bruton tyrosine kinase)
- ZMYND8 (zinc finger MYND-type containing 8)
- RBM26 (RNA binding motif protein 26)
- TBC1D5 (TBC1 domain family member 5)
- MBD5 (methyl-CpG binding domain protein 5)
- PTPRG (protein tyrosine phosphatase receptor type G)
- MACF1 (microtubule actin crosslinking factor 1)
- ENO2 (enolase 2)
- TTC28 (tetratricopeptide repeat domain 28)
- RAB27B (RAB27B, member RAS oncogene family)
- DLG1 (discs large MAGUK scaffold protein 1)
- RPL17-C18orf32 (RPL17-C18orf32 readthrough)
- EZR (ezrin)
- MLLT10 (MLLT10 histone lysine methyltransferase DOT1L cofactor)
- FHIT (fragile histidine triad diadenosine triphosphatase)
- NBAS (NBAS subunit of NRZ tethering complex)
- HUWE1 (HECT, UBA and WWE domain containing E3 ubiquitin protein ligase 1)
- RPL11 (ribosomal protein L11)
- DYNC1H1 (dynein cytoplasmic 1 heavy chain 1)
- EEF1A1 (eukaryotic translation elongation factor 1 alpha 1)
- MYC (MYC proto-oncogene, bHLH transcription factor)
- TMEM65 (transmembrane protein 65)
- SSBP2 (single stranded DNA binding protein 2)
- SEPTIN2 (septin 2)
- NQO1 (NAD(P)H quinone dehydrogenase 1)
- SCAF8 (SR-related CTD associated factor 8)
- NFIA (nuclear factor I A)
- HSPA8 (heat shock protein family A (Hsp70) member 8)
- PRUNE2 (prune homolog 2 with BCH domain)
- CSDE1 (cold shock domain containing E1)
- EIF4G2 (eukaryotic translation initiation factor 4 gamma 2)
- EIF3A (eukaryotic translation initiation factor 3 subunit A)
- NCEH1 (neutral cholesterol ester hydrolase 1)
- KMT2C (lysine methyltransferase 2C)
- NARS1 (asparaginyl-tRNA synthetase 1)
- FBLN2 (fibulin 2)
- TCF7L2 (transcription factor 7 like 2)
- GSE1 (Gse1 coiled-coil protein)
- XKR6 (XK related 6)
- DSCAM (DS cell adhesion molecule)
- YEATS2 (YEATS domain containing 2)
- RALGAPA2 (Ral GTPase activating protein catalytic subunit alpha 2)
- MBNL1 (muscleblind like splicing regulator 1)

Decreased expression (100):
GAPDH, PABPC1, TMSB4X, HSPA5, PTMA, RPS6, RPL35A, ACTG1, EIF4A2, EIF1, TPT1, HSP90B1, ERO1A, NAP1L1, NUCKS1, UBC, RPL34, RPL8, NOP58, TM4SF1, RPL32, VDAC1, HSPH1, WSB1, NAMPT,
RPS23, RPLP1, ELOVL5, RPS11, KHDRBS1, AHNAK, ARL4C, RSRC2, B2M, S100A6, CCNI, MAP4K5, MTHFD1L, MINDY2, SCD, GOLGA4, AZIN1, DEK, YBX1, JUN, ZCCHC7, TFG, SEPTIN7, ARID4B, HSPB1,
TRA2A, HLA-B, RSL1D1, S100A10, PNRC1, ATP5F1B, ADAM9, TOMM20, RPS15, RPS14, SMNDC1, HMGCS1, ACBD3, IARS1, CALM2, PTGES3, TRMT112, ST13, ZNF292, TXNIP, RPS27A, CANX, FBXO11, RPRD1B, MIS18BP1,
H3-3B, PHLDA1, FTL, PPP4R2, SLC25A6, HMGA1, MAP1LC3B, YY1, SF3B2, TMEM158, EIF2S3, RPL14, SCAF11, BIRC2, POTEF, DNAJA1, RPL4, NAP1L4, CFDP1, ATN1, RPS29, YBX3, HDLBP, PPP2CA, TTC3
